# Ago2 Impair Interference Neurological GSE141099 1

Organism: Homo sapiens
Source: Enrichr library RNAseq Automatic GEO Signatures Human
Set type: genes differentially expressed between conditions of a GEO RNA-seq study

Up-regulated or higher (250):
GAS2L1, ARSI, MTCL2, RFC5, NUP205, HIRIP3, CCNF, ERCC6L, PLP2, CFAP20DC, CA5B, OIP5, RECQL, ERLIN1, LMNB2, WDR76, PSRC1, H2AX, RACGAP1, STIL, DCAF15, PABIR2, CKAP5, TPX2, EMC9,
HYLS1, CNTROB, AJAP1, KIF24, SLC25A10, TEF, EIF1AX, NDC1, ARL6IP6, CHAC2, HJURP, CENPO, DIAPH3, FBXO5, DVL1, ADGRG1, SKA1, CDC25C, KIF23, KNL1, CENPL, PHRF1, THOP1, NCAPG, SMC2,
KIF4A, PXN, WDHD1, CDC6, CCDC150, GAL, PLK1, NUP50, PODXL, KCNS3, NCAPD3, SAC3D1, SCLT1, RPL39L, NDE1, RNASEH2A, ZWILCH, HASPIN, RRM1, ARHGAP11B, TRIP13, NT5E, CDCA2, NCEH1, FZR1,
MXD3, BCL2L12, TUBGCP3, BUB1B, GTSE1, SHCBP1, KIF15, HAT1, TUBG1, NUTM2G, GSTCD, IQGAP3, TROAP, NR1D1, NEIL3, CDK16, KIF11, CCDC74A, EPOR, SMC1A, FCRLB, FANCI, NUP85, KIF14, DEPDC1B,
HAUS5, XRCC1, LRWD1, CDK2, CIP2A, KPNA2, XRRA1, SPC25, ARL6IP1, GPRIN1, CDKN2C, EFHD2, ATAD2, ATP6V1G2-DDX39B, MCM8, CKS1B, CENPK, CEP97, CKAP2, ADRB2, LRRC45, TRAF2, FANCG, THBD, CEP55,
KNTC1, LRR1, SANBR, MELK, EFR3B, PAK4, CDC20, MCM2, CENPU, ID1, ASPM, SACK1D, TACC3, KIF18B, POLQ, RNF26, MASTL, DHFR, CDC42EP4, WDR62, TEDC1, G2E3, CDKN3, PSMC3IP, PHF19,
HMMR, NCAPD2, POLA2, AC004381.6, PARPBP, HAUS4, CENPE, SNCG, TYMS, CKS2, KIF20A, PIMREG, DEPDC1, NRM, SPAG5, CDK1, ZWINT, KIF22, NCAPG2, POC1A, BUB1, ATOH8, MMP10, CDCA5, ESCO2,
NEURL1B, DGKZ, STRA13, E2F2, NEK2, C18orf54, NUSAP1, DDIAS, TCF19, FAM110A, ACOT7, EME1, KNSTRN, CDT1, KIFC1, CDCA8, CDCA3, FAM111B, SUN2, NR2C2AP, TUBB4B, FIGNL1, CSE1L, POLA1, PBK,
SGO2, CAPN15, KIF20B, CENPA, ZDHHC12, SH3TC2, HMG20B, FN3KRP, MZT1, ZNF367, CCNB2, INCENP, SHPK, BRCA1, ECT2, TBCD, TMEM106C, TIPIN, DYNC2I2, CCNA2, GEN1, PKMYT1, ASF1B, FANCA, TMPO,
TTK, XRCC3, LIG1, PER3, HELLS, PRR11, SUV39H1, POLE, CDKN2D, RANGAP1, DBF4B, RAD51AP1, PRC1, CCDC18, BARD1, NUF2, CRIP2, VRK1, AURKA, NDC80, PAQR4, DCLRE1B, SPC24, DASS-161H22.6, BRCA2

Down-regulated or lower (250):
COX7C, RYK, CLEC2D, AP5Z1, TXLNGY, RANBP17, TTYH3, ZNF333, TTC14, NDUFA13, SC5D, OST4, HIBCH, IFRD1, EIF2S2, PSG4, TMEM126B, CYP2R1, JAZF1, SLC1A3, TRAF5, SHROOM4, COX7A2L, UBE2E1, TCEAL9,
L3HYPDH, ITPR2, RARS2, SLC3A2, MSANTD4, DDX3Y, GSTK1, PBXIP1, GXYLT2, SH3YL1, AC093724.2, PNRC1, RPL17, GNPDA1, PAIP2, FOXN3, RPS4Y1, TRAPPC6A, ZNF773, GGT7, DDIT3, RPL32P29, NLGN4Y, CNN3, UAP1L1,
SLC38A7, KIF26B, MTRNR2L8, TMEM184C, SESN1, MARCHF6, NUPR1, NACA, ZNF322, PTPRU, PGRMC2, RPS25, CHMP2A, DAAM2, LAMB1, KIFC2, SPART, ZNF84, WSB2, GABBR1, ARHGAP42, RPL34, CLN3, INPP4B, RPS27,
ACSF2, LRRC27, MTRNR2L12, LTAP1, TMEM260, ATMIN, PRKY, ITGB1P1, ZZZ3, WIPI1, FTL, GDF5-AS1, MED28, MAN2A1, UTY, PTPN13, RAB32, SHFL, MAPK12, RAI14, SNURF, RPL35A, SLC6A8, ZNF10, TBKBP1,
UGCG, GLRX, BBC3, DDAH1, ZNF226, STX3, HMG20A, CCNL2, RHOBTB1, CARD16, H3C6, DUSP22, NAT9, TIMM13, NDUFA3, SPOCK2, PFKM, RPS27A, TUFT1, THAP2, ANGPT1, KLHDC3, GLT8D2, TSC22D3, POLR1D,
USP6, KIRREL1, SMIM26, AP3M1, ATP6V1C1, RPL23, GTF2H5, GTF2IRD2B, NDUFS4, TMEM258, TMEM45A, TRAPPC2L, GRB10, ABCB6, ADGRB2, LRRC75A, TMEM14C, COMMD6, CNN2, EIF1AY, FTH1, RPL26, FLOT2, COX6B1, RPL37,
ING4, ZNF222, TCEAL4, NEU1, CMBL, STT3B, ATP6V1G1, IFI27L2, ATF4, SATB1, ETNK1, RFTN2, ATP6V1B2, SULF2, TRPA1, PRDX5, SAT2, QTMAN, CNTNAP1, ZMYM2, FZD2, PRKAB2, HDHD2, PRKG1, SNRPN,
CASP1, ACCS, PRPF39, RPS27L, HSDL1, EIF4B, ADAMTS12, ANKRD46, IFITM3, ARMCX6, ANKRA2, SNTB1, FBN2, KCNK2, ZNF580, ARID3A, RCHY1, ZNF667, SNX2, RPAIN, TBCEL, ZNG1A, GABARAP, ELP2, RPL39,
KCNE3, UBE2E2, ZNF197, CTD-3138B18.4, ALDH1L2, NDUFA1, PGAP4, CLCN6, USP9Y, SEC63, ZNF224, SAR1A, CHURC1-FNTB, ARMCX2, CCNG1, HSD17B14, HMOX1, RP11-12A20.6, KDM5D, RPL22, DSE, C6orf120, APPBP2, RPL31, WNT5A,
LAMTOR4, NUDT18, ATF2, PON2, CLCN7, RMND5A, ITGB8, UQCRB, PRUNE1, CCNB1IP1, LAMTOR3, PFDN5, PTPRF, SEPTIN11, RAB4B, TMEM192, ZFY, VIPAS39, RCOR3, ALS2, ATP5F1E, CDC42EP5, ZNF578, EPSTI1, PTK7

Study: GSE141099
